KLLN
Homo sapiens, CM4AI KOLF21J CRISPRi Gene Perturbation Atlas, Harmonizome

Up-regulated genes (226):
PLA2G12B, COL6A5, PRTN3, NFKBIZ, CER1, DEF8, SPAM1, ITIH2, ZNF845, DNAJC15, DSG3, TBXA2R, ZC3H12D, DRD2, TAS2R3, IRF4, ANKRD53, CCDC197, RBBP4, GSG1, AP3D1, SCN8A, CCNI2, LINS1, VPS41,
SLC2A5, WFDC11, POLD3, HPX, FER1L6, SLC38A8, IQCF1, ZNF404, ODAPH, FOLR1, HSPA1L, PHOX2B, SPOP, CCR9, TMEM40, AVPR1B, CCN3, MAGEA2B, ERVFRD-1, CRIP2, FGR, MS4A13, GOLGA8R, XKRX, TPSB2,
MB, KLRK1, COL11A2, TCP10L, MUC20, ISLR, TMPRSS7, SLC36A2, TPP1, NTRK3, NOMO1, TEX29, CA1, ZNG1B, TTC31, PCDHGA7, NHLH1, CRYGC, TSHZ1, LOC124903233, WNT16, ANKRD55, ZBTB9, METTL21C, MUC16,
EOGT, RAD9B, LRRC71, MRPL15, IVNS1ABP, ABCC10, TACR3, LAIR1, GPRC5D, CLEC5A, MINDY4B, MSC, C9, CFB, TMDD1, SSMEM1, TEKT5, KLHL31, SLC6A13, LMO4, LTBP1, NPFFR1, SHOX2, ARRDC5, GAPDHS,
SEC22C, SPMIP9, ANKRD33, TRMT10A, KRTAP4-1, CFAP99, UGT2B4, C22orf42, GBP6, SPINK13, EVPLL, ZNF69, GPR50, SPINK14, PLEK2, KCNJ8, RBM22, TCP11, TXNDC9, DAO, LOXL4, STRC, TUBA3D, OASL, ITK,
SLAMF1, EIF3I, CIITA, H2BK1, RBP4, RERGL, DDC, FAM81B, TAS2R19, ZC2HC1B, CIMAP1B, ZAP70, GRM6, ZNF705B, LRRK2, QTRT1, FTCD, MSANTD1, DNAAF2, CETN2, DSE, BAHCC1, OR5P3, JCHAIN, ZBED6,
ZNF547, PDCD1, GADL1, SSC5D, VMO1, SPATA31H1, PRICKLE4, LOC124906010, TP53I11, ASAH2, SPRR1B, FMOD, CDH10, BBS1, GP1BB, RHOJ, MAGOH, ALS2, PSCA, SCRT2, CDK20, FAM228A, NANOGNB, C20orf204, ZNF99,
TAL2, CD48, ASIC3, GLRA3, FZD1, NEUROD4, ANKRD40CL, TCHP, TDRD5, EN1, NPM2, ETNK1, PIK3R6, ERVW-1, HLA-DOB, SMCO1, RFTN2, BRAT1, RAB36, LCN9, CFAP157, ASPA, OR2J3, DRC7, IL26,
TCTN1, SFTA2, GPATCH4, TPRX1, STARD6, NLRP3, A1CF, URAD, SNX4, TBC1D28, TPR, CATSPERH, TBX20, IFT140, RHPN1, ITGAM, TMPRSS11D, CTSS, VWC2L, HRG, MDC1, HMSD, FAM135B, SLC1A7, UBE2Z,
HNRNPM
